PPP3R2
Homo sapiens, Enrichr library LINCS L1000 CRISPR KO Consensus Sigs

Set type: genes differentially expressed after knockdown, knockout, mutation or overexpression of the named gene
Resource: https://maayanlab.cloud/sigcom-lincs/#/Download

Up-regulated or higher (243):
HACD3, CDKN1A, MTF2, COL15A1, TESC, KCNB1, OPHN1, SCD5, MAN2A1, STC2, RSF1, CAV2, MAP3K7CL, IRAK1, PLVAP, RBM39, PLAAT1, GSTA1, HMGB1, RGS5, USP9X, ZFAND5, APOLD1, TM4SF1, TNNC1,
PUM1, EPB41L3, ADAM22, TMEM176B, MET, RBM34, EMP1, SLC75A1, PGGHG, EMC2, EHD3, KRT17, NTRK2, FLT1, ARID1A, VSNL1, PCDH9, RBM26, FABP7, EGR1, SEMA6A, PIP, AKR1C3, TM4SF4, MEF2C,
TTN, OXTR, ACTC1, ASS1, KCNK3, NPTX2, CCND2, DMD, MMP2, IRS1, SERPINA1, EDNRB, GABRE, AKR1C2, CYP26B1, SELENOP, TAGLN, DKK2, NEUROD1, ANO1, TAX1BP1, ACSL4, CX3CL1, PFKFB3, CRP,
CDK5RAP3, AKR1C1, EIF4G1, TNS3, VSIG4, SNRNP70, PAX6, SCGB2A2, FBN2, CFD, SMC1A, TRIB3, SPTBN1, MMP10, PELI1, AMPH, NIPBL, NRN1, ANGPT2, CD163, LBP, NES, RTN2, ZNF589, GRIA2,
MKI67, INHBB, GOLGA8A, MYH11, GOLGA8H, STAT6, INSR, CCNL1, RNF128, PAK1, ALAS1, TSPAN7, ACTB, CES1, CREB3L2, NPEPL1, CHD7, ZFC3H1, HYOU1, STAB1, SRSF5, SNAP25, TENT4A, EIF2S3, PCMTD2,
TNFSF10, CRYAB, DST, INHBE, PLXND1, BCL6, OGA, TIMP1, ITIH5, CTSZ, PCSK5, SEC14L1, PNISR, GC, PNN, SLPI, CCNL2, PTHLH, CYP2C8, BEX1, PLK2, TNFRSF10B, MYO1B, KRT23, CDK5R1,
CXCL5, SCG3, CANX, GLA, ACADVL, SUN1, NIT1, CDH5, KCNJ16, EIF3A, PCSK1, TENT5A, ALB, CP, CASP2, CD93, GALNT7, SLC17A7, FXR1, FHL1, AQP1, SAMD4A, LGALS4, PARP4, CD14,
ASPH, ASNS, AKR1B10, ANXA4, SLC12A2, FXYD5, FGD6, CALB1, DROSHA, KLK10, UCP2, ZNF711, TBL1XR1, SIRPA, CTNNAL1, CADM1, SRSF1, SPINK1, LUC7L3, HSPA9, GPRC5B, PHLDA1, TCF4, OGT, KCTD14,
VWF, TGFB2, NEFM, NOVA1, FNDC3B, TUBA4A, RGS13, PXDN, CAV1, ALDH1A1, ALG13, OLFM1, KLHL41, IGF2BP3, ZBED2, TRIO, PRRC2C, KLF5, DDX3X, CLDN1, PLXNB2, CHGB, COL1A2, APOD, SLC2A5,
FUT1, ITGA7, ZNF638, SETD5, SCGB1D2, ATP1A2, CPB1, AICDA, KRT7, RSRC2, MAGEA4, MECOM, CASP10, SOX11, ZMYM2, IRS2, STIP1, NRCAM

Down-regulated or lower (246):
NR1H2, SEC23A, ASH2L, FBLN1, GZMK, EAPP, KCNJ15, SLC44A4, PPP2R3C, HSD17B8, HOXB13, NDN, LAPTM4B, TTLL1, DNAJC12, HOXC10, TSNAX, HS2ST1, EMX2, LGMN, NBL1, SPINK5, EAF2, LDOC1, MARCKSL1,
IER3IP1, GTPBP8, GTF2E1, DEGS1, PIR, LIPA, ICAM2, DIPK1A, SELENOW, LXN, MB, CETN2, TSPYL4, NDUFA3, TARP, FAM162A, ODC1, CMC2, TNFAIP3, SNCA, CALML5, TMT1A, MPC1, PACSIN3, SERPINB6,
RAB20, MLF1, SERPINF1, DCN, ERI2, SERPINI1, THAP11, BPHL, ALDH1A3, CD3D, BDH2, ALDH6A1, DCXR, VCAM1, PRKCQ, CDH3, KRT10, RWDD2B, POLB, PRKACB, TXNDC9, CGA, TMEM14B, SRGN, TMEM45A,
METRN, PCSK1N, DDIT4, RGS1, BCL11B, CST7, CCR7, IL2RG, PTX3, COLEC12, COPS4, ABCC4, RPL26L1, ADH5, LYRM4, CGRRF1, LAMP5, ACSM3, FTH1, PDE4D, CKB, CCL5, SERPINE2, CRISPLD2, ST3GAL4,
ANXA6, CCN5, COG2, CCDC85B, SLAMF7, AMD1, GCA, PHYH, TOX3, MOXD1, CIRBP, LIMCH1, ADI1, IL7R, KLRB1, PRKAR2B, NPY, SIRT5, AURKA, PAK1IP1, P3H4, PLAC8, BCR, DET1, GPR137B,
PSME1, PRR7, TEX30, TENT5C, ENO2, ZNF185, POLE2, SLC39A8, WFDC1, SFRP4, NINJ2, NRGN, CCP110, LSM5, RAP1GDS1, ACAT2, CREBL2, RPP40, CCL19, LYRM1, GMPR, LTF, PTTG1, LPAR1, PTGES,
CIB1, LAGE3, PDGFRL, SIVA1, DTL, GREB1, TRAK2, IFIT5, LTBP1, SF3B5, CPVL, CA12, RPA2, NGRN, BAMBI, PIP4K2A, CD48, P4HA1, ABHD4, FADS2, LRRC15, PLBD1, KLK3, KDELR3, COL9A3,
DSP, CYFIP2, NIPSNAP1, S100A7, SRPX, CEP70, CD9, TMEM38B, NVL, TUBB2A, FAM171A1, HSPA2, NAT1, RPS4Y1, IDH2, RAB4A, CRYL1, CRYM, DCK, GAS1, RASGRP1, FKBP10, GZMA, OSBPL8, CHST2,
ASF1A, WASHC3, RDH11, SIDT1, GSTA4, RNF144A, TNFAIP8, APOBEC3G, MRS2, SLC6A8, CTSH, BBOF1, CXCL12, IMPA2, CYCS, SRC, SLC4A4, NSL1, GLO1, TSPYL5, CD2, HOPX, CD38, GAMT, IFT52,
TMEM165, NDRG1, SELL, CD69, ACOX2, PITPNC1, ECI2, GCH1, IFT27, HSD11B2, PLGRKT, GLRX5, THBS1, ZNF239, BNIP3L, FLG, TIMM22, HERC5, LAMP3, STEAP1, GSTM3
